Organism: Homo sapiens
Source: Enrichr library LINCS L1000 Chem Pert
Set type: genes differentially expressed after treatment with a drug or compound
Resource: https://clue.io/

Up-regulated or higher (48):
ABHD4, ARL4A, CDH1, CFB, CLDN3, CLDN4, CLU, CTSH, DDX3Y, EIF1AY, ELF3, EPHA3, EPHX1, ESR1, FAXDC2, FBLN1, GDPD5, GLUL, HMOX1, HSPB8, IFITM1, IKBKB, KRCC1, MVP, NPC2,
NUPR1, PCP4, PDLIM1, PEX11A, PLAAT4, PLEKHB1, PPBP, PTN, RAB31, RPL31, SCPEP1, SEL1L3, SELENBP1, SELENOP, SERPINF1, SLC15A2, STK26, SULT1A1, SYBU, TMT1A, TNFSF10, TSC22D3, VTCN1

Down-regulated or lower (61):
CLEC2B DUSP4 PRKACB AKAP12 FHL1 AXL TFPI2 SLCO4A1 MAL MTHFD1 FABP4 S100A2 PTGER4 CAMK2N1 ITGA6 SPRY2 LIMA1 CA2 DHRS2 MGLL MMP12 FOSL1 IER3 GAL PHLDA1
LPL IRS2 ID1 IGFBP4 MAFF SDF2L1 ALCAM CXCL8 CTNNAL1 ZEB1 ANXA10 RRM2 PRSS3 ADGRG6 ANXA3 NRP1 SRGN FABP5 CD40 RGS5 TCN1 SERPINE2 PFKP AREG IL1R2
CCT2 FSCN1 TFF1 PECAM1 PEG3 HOXC6 DLC1 CCND1 CAV1 CHGB EEF1A2

Set: LJP006 BT20 24H-afatinib-0.37
